Organism: Homo sapiens
Source: Harmonizome dataset CMAP Signatures of Differentially Expressed Genes for Small Molecules
Set type: small molecule perturbation
Association: gene-small molecule associations by differential expression of gene following small molecule perturbation
Measurement: gene expression by microarray

Increased expression (97):
ACADSB, ADAM22, ADGRG2, AP5S1, APBB1IP, ARHGDIA, ARMCX4, ATP1B1, BAHCC1, BIN1, CAMSAP1, CCDC170, CCDC85B, CCDC9, CD70, CDC14B, CEMIP2, CFAP45, COL4A2, CTNND2, DDR1-DT, DDX31, DRC4, EFNA5, ERMAP,
EXD3, EXPH5, F12, FASTKD4, FSCN1, GAD2, GPRIN2, GSPT1, H1-3, HIC2, HROB, HTRA2, IMPG2, INPP5J, KHSRP, KIF3C, KLHL25, LAD1, LEF1, MAST2, MAST4, MID1, MINK1, MLH3, MOGS,
MRAS, MREG, MRTFA, MUL1, MZF1, NR2C1, P2RY4, PADI2, PDGFB, PDLIM2, PHF1, PHF3, PPIL2, PPP2R2B, PRKCA, PTAFR, RET, RGS12, RGS19, ROM1, RPL13P5, RTL8C, SEMA3A, SLN, SMG7,
SRSF7, ST14, ST3GAL4, STK11, TBXA2R, TEAD4, TMCC1, TNFRSF8, TPM1, TRMT61A, TUBA4B, UBQLN4, UBTF, UPF3A, USP46, WWTR1, ZFYVE9, ZNF235, ZNF34, ZNF609, ZNF710, ZXDB

Decreased expression (94):
- AACS (acetoacetyl-CoA synthetase)
- AMIGO2 (adhesion molecule with Ig like domain 2)
- APPL2 (adaptor protein, phosphotyrosine interacting with PH domain and leucine zipper 2)
- ARHGEF3 (Rho guanine nucleotide exchange factor 3)
- ARID3B (AT-rich interaction domain 3B)
- ARID5A (AT-rich interaction domain 5A)
- C17orf75 (chromosome 17 open reading frame 75)
- CBLL1 (Cbl proto-oncogene like 1)
- CD9 (CD9 molecule)
- CDKN1A (cyclin dependent kinase inhibitor 1A)
- CDKN2D (cyclin dependent kinase inhibitor 2D)
- CGREF1 (cell growth regulator with EF-hand domain 1)
- CPSF7 (cleavage and polyadenylation specific factor 7)
- DHRS3 (dehydrogenase/reductase 3)
- DNMBP (dynamin binding protein)
- DOCK4 (dedicator of cytokinesis 4)
- DYM (dymeclin)
- DYNC2I1 (dynein 2 intermediate chain 1)
- DYRK3 (dual specificity tyrosine phosphorylation regulated kinase 3)
- EGR3 (early growth response 3)
- EMILIN2 (elastin microfibril interfacer 2)
- ERF (ETS2 repressor factor)
- ETV4 (ETS variant transcription factor 4)
- FBRS (fibrosin)
- FKBPL (FKBP prolyl isomerase like)
- GBP2 (guanylate binding protein 2)
- GCNT1 (glucosaminyl (N-acetyl) transferase 1)
- GMPPB (GDP-mannose pyrophosphorylase B)
- GNG7 (G protein subunit gamma 7)
- GPALPP1 (GPALPP motifs containing 1)
- GRAMD1B (GRAM domain containing 1B)
- GSTM2 (glutathione S-transferase mu 2)
- H2BC15 (H2B clustered histone 15)
- HDAC4 (histone deacetylase 4)
- HP (haptoglobin)
- HS1BP3 (HCLS1 binding protein 3)
- IER3 (immediate early response 3)
- IFI6 (interferon alpha inducible protein 6)
- IL4R (interleukin 4 receptor)
- ISG20 (interferon stimulated exonuclease gene 20)
- ITGAX (integrin subunit alpha X)
- JADE3 (jade family PHD finger 3)
- KAT2A (lysine acetyltransferase 2A)
- KIF1B (kinesin family member 1B)
- MACF1 (microtubule actin crosslinking factor 1)
- MAGEB2 (MAGE family member B2)
- MANSC1 (MANSC domain containing 1)
- MED9 (mediator complex subunit 9)
- MINDY3 (MINDY lysine 48 deubiquitinase 3)
- MST1 (macrophage stimulating 1)
- MVD (mevalonate diphosphate decarboxylase)
- MX1 (MX dynamin like GTPase 1)
- NT5E (5'-nucleotidase ecto)
- OLR1 (oxidized low density lipoprotein receptor 1)
- PAQR4 (progestin and adipoQ receptor family member 4)
- PIM2 (Pim-2 proto-oncogene, serine/threonine kinase)
- PKIG (cAMP-dependent protein kinase inhibitor gamma)
- PLAG1 (PLAG1 zinc finger)
- PMCH (pro-melanin concentrating hormone)
- PNMA1 (PNMA family member 1)
- PNOC (prepronociceptin)
- POMT1 (protein O-mannosyltransferase 1)
- POMZP3 (POM121 and ZP3 fusion)
- PPP3CC (protein phosphatase 3 catalytic subunit gamma)
- PRAF2 (PRA1 domain family member 2)
- PRKX (protein kinase cAMP-dependent X-linked catalytic subunit)
- PSME3IP1 (proteasome activator subunit 3 interacting protein 1)
- PTCD2 (pentatricopeptide repeat domain 2)
- PTH2R (parathyroid hormone 2 receptor)
- RPAIN (RPA interacting protein)
- RPL23AP32 (ribosomal protein L23a pseudogene 32)
- RPL23AP7 (ribosomal protein L23a pseudogene 7)
- RUSC2 (RUN and SH3 domain containing 2)
- SGK1 (serum/glucocorticoid regulated kinase 1)
- SLC16A4 (solute carrier family 16 member 4)
- SLC20A2 (solute carrier family 20 member 2)
- SP1 (Sp1 transcription factor)
- STAG3 (STAG3 cohesin complex component)
- STBD1 (starch binding domain 1)
- STON1 (stonin 1)
- STRN (striatin)
- SULT1A2 (sulfotransferase family 1A member 2)
- TCEA2 (transcription elongation factor A2)
- TCTA (T cell leukemia translocation altered)
- TMEM184C (transmembrane protein 184C)
- TMEM254 (transmembrane protein 254)
- TRPS1 (transcriptional repressor GATA binding 1)
- TUBB2A (tubulin beta 2A class IIa)
- UPP1 (uridine phosphorylase 1)
- USB1 (U6 snRNA biogenesis phosphodiesterase 1)
- ZNF212 (zinc finger protein 212)
- ZNF230 (zinc finger protein 230)
- ZNF32 (zinc finger protein 32)
- ZNF529 (zinc finger protein 529)

Gene set: ioxaglic acid-2966
